# CPC013 SKB 24H-BRD-K66254772-10.0

Organism: Homo sapiens
Source: Enrichr library LINCS L1000 Chem Pert
Set type: genes differentially expressed after treatment with a drug or compound
Resource: https://clue.io/

Up-regulated or higher (41):
PMM2, CHI3L1, ASB4, ELF5, CBX3, CLN3, METTL4, VIPAS39, B3GALT1, CCND1, HSPH1, NOC2L, NRL, GYG2, MELK, PHGDH, NOX4, CES2, BNC2, ALX3, BEX4, ABCA1, FAM149B1, PTK2B, RPAP1,
GYS1, DYNC1LI1, FAM184A, CHMP4A, EP300, CDK16, ANXA2P1, SYNGR3, ANKRD12, ACOX1, BCAT1, DIPK2B, ERGIC3, CD81, BIRC5, CHD1L

Down-regulated or lower (82):
IDH3G TRIM13 SLC22A1 CLOCK DECR2 CD47 VCL SQLE NCKAP1 RENBP CCL8 EIF3M RFPL2 SPPL2B PLSCR2 CD55 KAT8 PPP1R7 SIKE1 CHRNA4 HESX1 HSPG2 RAD51 CD320 TOP2A
PLS3 PLP1 KIFBP DNAJC6 CRYGB RBMXL2 TESK1 CHRNE COLGALT2 ABCC6 NPHS2 GMFB KCNH6 CHL1 PPP1R14B HSPA1L ATP8B2 TAF1D ARHGAP33 SLC30A10 AKT1 ATP6V0C SNCA ICA1 PLXNB1
PIGB HBB SRPK3 PLXNA1 CDKN2D ISG20 SSTR3 IMPDH1 SLC29A1 HNRNPA3 KIR3DL1 BCLAF1 JMJD7 RNASEH2A ALDH7A1 POP4 SMAD3 SLC38A6 SRGN CYP2W1 CD3E NAV2 THAP11 CAP2 SRC
DAPK1 ABI2 PPP1R3A GPX1 POLR3F TEAD3 COPZ2
